Organism: Homo sapiens
Source: Harmonizome dataset Tahoe Therapeutics Tahoe 100M Perturbation Atlas
Set type: drug perturbation
Association: gene-drug perturbation associations by differential expression of gene following drug perturbation
Measurement: gene expression by RNA-seq

Increased expression (100):
- GAPDH (glyceraldehyde-3-phosphate dehydrogenase)
- HSP90B1 (heat shock protein 90 beta family member 1)
- MT2A (metallothionein 2A)
- RPS3 (ribosomal protein S3)
- TPT1 (tumor protein, translationally-controlled 1)
- ANKRD10 (ankyrin repeat domain 10)
- KMT2E (lysine methyltransferase 2E (inactive))
- NAMPT (nicotinamide phosphoribosyltransferase)
- PTMA (prothymosin alpha)
- RPL37A (ribosomal protein L37a)
- RPLP1 (ribosomal protein lateral stalk subunit P1)
- FAM13A (family with sequence similarity 13 member A)
- RUNX1 (RUNX family transcription factor 1)
- NGLY1 (N-glycanase 1)
- RPS8 (ribosomal protein S8)
- CAPZA2 (capping actin protein of muscle Z-line subunit alpha 2)
- TMEM165 (transmembrane protein 165)
- RPS24 (ribosomal protein S24)
- OGA (O-GlcNAcase)
- SEMA4B (semaphorin 4B)
- PABPC1 (poly(A) binding protein cytoplasmic 1)
- RPS12 (ribosomal protein S12)
- RPL35A (ribosomal protein L35a)
- RBPJ (recombination signal binding protein for immunoglobulin kappa J region)
- HELZ (helicase with zinc finger)
- SPAG9 (sperm associated antigen 9)
- RNMT (RNA guanine-7 methyltransferase)
- RPS25 (ribosomal protein S25)
- KDM2A (lysine demethylase 2A)
- ARRDC3 (arrestin domain containing 3)
- AGO2 (argonaute RISC catalytic component 2)
- RPS6 (ribosomal protein S6)
- KCMF1 (potassium channel modulatory factor 1)
- NAP1L1 (nucleosome assembly protein 1 like 1)
- FHIP1A (FHF complex subunit HOOK interacting protein 1A)
- ARID4B (AT-rich interaction domain 4B)
- RPLP0 (ribosomal protein lateral stalk subunit P0)
- POFUT4 (protein O-fucosyltransferase 4)
- UVRAG (UV radiation resistance associated)
- BTG1 (BTG anti-proliferation factor 1)
- MATR3 (matrin 3)
- PRRC2C (proline rich coiled-coil 2C)
- ZNF292 (zinc finger protein 292)
- RPL5 (ribosomal protein L5)
- SEC61G (SEC61 translocon subunit gamma)
- ANKRD12 (ankyrin repeat domain 12)
- RPL9 (ribosomal protein L9)
- CSNK1A1 (casein kinase 1 alpha 1)
- WDR45B (WD repeat domain 45B)
- GPHN (gephyrin)
- UBE2O (ubiquitin conjugating enzyme E2 O)
- HILPDA (hypoxia inducible lipid droplet associated)
- RPL30 (ribosomal protein L30)
- RPL34 (ribosomal protein L34)
- ZFR (zinc finger RNA binding protein)
- ELL2 (elongation factor for RNA polymerase II 2)
- USP34 (ubiquitin specific peptidase 34)
- TAF1D (TATA-box binding protein associated factor, RNA polymerase I subunit D)
- RPL7 (ribosomal protein L7)
- ARID2 (AT-rich interaction domain 2)
- ADAM17 (ADAM metallopeptidase domain 17)
- MXI1 (MAX interactor 1, dimerization protein)
- RPL12 (ribosomal protein L12)
- ABTB2 (ankyrin repeat and BTB domain containing 2)
- SQSTM1 (sequestosome 1)
- PNISR (PNN interacting serine and arginine rich protein)
- ZC3H15 (zinc finger CCCH-type containing 15)
- MAP7 (microtubule associated protein 7)
- RPS23 (ribosomal protein S23)
- RPL26 (ribosomal protein L26)
- DENND4A (DENN domain containing 4A)
- RPL37 (ribosomal protein L37)
- RAB7A (RAB7A, member RAS oncogene family)
- ARL8B (ARF like GTPase 8B)
- RPL23 (ribosomal protein L23)
- HSP90AB1 (heat shock protein 90 alpha family class B member 1)
- PDE8A (phosphodiesterase 8A)
- P4HA1 (prolyl 4-hydroxylase subunit alpha 1)
- RNF24 (ring finger protein 24)
- HNRNPU (heterogeneous nuclear ribonucleoprotein U)
- EIF1 (eukaryotic translation initiation factor 1)
- ANKRD37 (ankyrin repeat domain 37)
- RAP1B (RAP1B, member of RAS oncogene family)
- AP1S3 (adaptor related protein complex 1 subunit sigma 3)
- NUP58 (nucleoporin 58)
- UBE2D3 (ubiquitin conjugating enzyme E2 D3)
- TOP1 (DNA topoisomerase I)
- MED13 (mediator complex subunit 13)
- RPL31 (ribosomal protein L31)
- LRCH3 (leucine rich repeats and calponin homology domain containing 3)
- RPL11 (ribosomal protein L11)
- MARK3 (microtubule affinity regulating kinase 3)
- KDM3A (lysine demethylase 3A)
- LUC7L3 (LUC7 like 3 pre-mRNA splicing factor)
- TSC22D2 (TSC22 domain family member 2)
- RPS17 (ribosomal protein S17)
- RPS29 (ribosomal protein S29)
- NFE2L2 (NFE2 like bZIP transcription factor 2)
- TRA2A (transformer 2 alpha homolog)
- RPL17-C18orf32 (RPL17-C18orf32 readthrough)

Decreased expression (100):
- EGFR (epidermal growth factor receptor)
- LMO7 (LIM domain 7)
- LAMC2 (laminin subunit gamma 2)
- ASPH (aspartate beta-hydroxylase)
- THSD4 (thrombospondin type 1 domain containing 4)
- CD55 (CD55 molecule (Cromer blood group))
- LAMA4 (laminin subunit alpha 4)
- OSMR (oncostatin M receptor)
- ERO1A (endoplasmic reticulum oxidoreductase 1 alpha)
- SCEL (sciellin)
- LDHA (lactate dehydrogenase A)
- PHLDB2 (pleckstrin homology like domain family B member 2)
- AHNAK (AHNAK nucleoprotein)
- TXNRD1 (thioredoxin reductase 1)
- PTPRM (protein tyrosine phosphatase receptor type M)
- DSPP (dentin sialophosphoprotein)
- ACTG1 (actin gamma 1)
- PATJ (PATJ crumbs cell polarity complex component)
- EFNA5 (ephrin A5)
- SHANK2 (SH3 and multiple ankyrin repeat domains 2)
- HDLBP (high density lipoprotein binding protein)
- LPP (LIM domain containing preferred translocation partner in lipoma)
- SEMA3C (semaphorin 3C)
- CAV1 (caveolin 1)
- MAML3 (mastermind like transcriptional coactivator 3)
- DOCK5 (dedicator of cytokinesis 5)
- KRT18 (keratin 18)
- CEACAM6 (CEA cell adhesion molecule 6)
- ERRFI1 (ERBB receptor feedback inhibitor 1)
- TMSB10 (thymosin beta 10)
- PDLIM5 (PDZ and LIM domain 5)
- SRGAP1 (SLIT-ROBO Rho GTPase activating protein 1)
- GPRC5A (G protein-coupled receptor class C group 5 member A)
- LGALS12 (galectin 12)
- TMTC2 (transmembrane O-mannosyltransferase targeting cadherins 2)
- ITGB1 (integrin subunit beta 1)
- AGAP1 (ArfGAP with GTPase domain, ankyrin repeat and PH domain 1)
- KRT7 (keratin 7)
- RAB27B (RAB27B, member RAS oncogene family)
- RAPGEF2 (Rap guanine nucleotide exchange factor 2)
- CEACAM5 (CEA cell adhesion molecule 5)
- MYL12A (myosin light chain 12A)
- MYO1D (myosin ID)
- CCND1 (cyclin D1)
- TES (testin LIM domain protein)
- LRBA (LPS responsive beige-like anchor protein)
- ANXA2 (annexin A2)
- RIN2 (Ras and Rab interactor 2)
- CUX1 (cut like homeobox 1)
- FOXP1 (forkhead box P1)
- LRP1B (LDL receptor related protein 1B)
- BZW1 (basic leucine zipper and W2 domains 1)
- RNF213 (ring finger protein 213)
- RIMS2 (regulating synaptic membrane exocytosis 2)
- AKAP13 (A-kinase anchoring protein 13)
- FLNB (filamin B)
- RAB10 (RAB10, member RAS oncogene family)
- ARHGAP32 (Rho GTPase activating protein 32)
- MYOF (myoferlin)
- TPM4 (tropomyosin 4)
- SLC38A2 (solute carrier family 38 member 2)
- EHBP1 (EH domain binding protein 1)
- ZBTB20 (zinc finger and BTB domain containing 20)
- EGR1 (early growth response 1)
- DSG2 (desmoglein 2)
- CDC42BPA (CDC42 binding protein kinase alpha)
- DOCK9 (dedicator of cytokinesis 9)
- CXCL8 (C-X-C motif chemokine ligand 8)
- IGFBP5 (insulin like growth factor binding protein 5)
- VCL (vinculin)
- ATP2B1 (ATPase plasma membrane Ca2+ transporting 1)
- MYO1E (myosin IE)
- ZMYND8 (zinc finger MYND-type containing 8)
- IGFBP3 (insulin like growth factor binding protein 3)
- BRIP1 (BRCA1 interacting DNA helicase 1)
- RABGAP1L (RAB GTPase activating protein 1 like)
- ACSL3 (acyl-CoA synthetase long chain family member 3)
- RALGAPA2 (Ral GTPase activating protein catalytic subunit alpha 2)
- PARP14 (poly(ADP-ribose) polymerase family member 14)
- TBC1D5 (TBC1 domain family member 5)
- EXT1 (exostosin glycosyltransferase 1)
- NCOA3 (nuclear receptor coactivator 3)
- LIMCH1 (LIM and calponin homology domains 1)
- SIPA1L1 (signal induced proliferation associated 1 like 1)
- FTH1 (ferritin heavy chain 1)
- PRKCA (protein kinase C alpha)
- EIF4G3 (eukaryotic translation initiation factor 4 gamma 3)
- TNS3 (tensin 3)
- TJP1 (tight junction protein 1)
- MCU (mitochondrial calcium uniporter)
- STAU2 (staufen double-stranded RNA binding protein 2)
- CMIP (c-Maf inducing protein)
- CALM1 (calmodulin 1)
- BCAR3 (BCAR3 adaptor protein, NSP family member)
- SOD2 (superoxide dismutase 2)
- NTN4 (netrin 4)
- MCTP1 (multiple C2 and transmembrane domain containing 1)
- GNPDA1 (glucosamine-6-phosphate deaminase 1)
- PLS3 (plastin 3)
- NABP1 (nucleic acid binding protein 1)

Set: Ribociclib_NCI-H1573
Ribociclib perturbation in NCI-H1573 cell line (Tahoe Therapeutics)
